NICN1
Homo sapiens, CM4AI KOLF21J CRISPRi Gene Perturbation Atlas, Harmonizome

Up-regulated genes (284):
ACAN, ACTG2, ACTRT3, ADAM20, AGAP2, AK8, AKAP14, AKR1C2, ALKBH4, ALOX12, AMH, AMY2B, ANAPC2, ANKRD26, APBB3, APOBEC3H, APOBEC4, ARHGAP30, ARHGDIB, ARL5C, ARMC5, ARMCX5-GPRASP2, ART3, ATOH8, B3GALT1,
BLNK, BTC, C11orf16, C13orf46, C1QTNF1, C2orf66, C3orf80, CACNA2D4, CAND2, CATSPERD, CATSPERH, CCDC92, CCER2, CCN5, CCR9, CD164L2, CD300A, CD5, CD96, CDCA7, CDH22, CEACAM21, CFAP157, CFAP45, CHRNB4,
CLDN2, CLEC4G, COL17A1, COLEC10, COP1, COX6A2, CPNE5, CPO, CPZ, CRYGC, CSPG4, CXorf65, CYP2C18, DAAM1, DDC, DEFB109B, DHX38, DOCK7, ECE2, EFHC2, EGR3, EMP3, FABP9, FAM163A, FAM240C,
FGD2, FHIT, FNDC9, FOXK2, FOXN3, FOXRED2, FTSJ3, GAD2, GAL3ST4, GANAB, GATA2, GATA6, GDNF, GH2, GIPR, GLUD2, GOLGA1, GOLGA6A, GOLGA6C, GREM1, GRIN1, GUCY2D, H2BW2, H3C3, HAPLN2,
HAS1, HES4, HLA-DMB, HRC, HSCB, ICAM4, IFI35, IGFBP7, IGFL4, IRX3, ISM2, ITLN2, KCNJ15, KCNJ4, KCTD21, KIF4B, KLF1, KLHL35, KPNA7, KRT80, LAMB3, LASP1NB, LCN10, LDHC, LEFTY1,
LIME1, LKAAEAR1, LMNTD1, LMO2, LONRF3, LOX, LTF, LYPD5, MAJIN, MICB, MISP, MORC1, MRRF, MS4A4E, MSC, MSX2, MTCL1, MTMR11, MYH15, MYL10, MYO9B, MYOT, NDNF, NDP, NDUFS2,
NOX1, NPIPA6, NPIPA8, NT5C1B, NUDT18, NUTM2G, NXPE4, OC90, OPRM1, OR10A2, OR10A3, OR2A7, OR2AG1, OR2J3, OR52N1, OR56A3, PABPC1L2A, PCCA, PCDH20, PCDHAC1, PCDHGA11, PCDHGB3, PDE5A, PEAR1, PF4V1,
PGS1, PIH1D2, PITPNM3, PKNOX2, PKP1, PLA1A, POMC, PP2D1, PRAM1, PRELP, PROZ, PRR22, PRSS53, PSG6, PTGER3, PTPDC1, PTPRU, R3HDML, RASGRP3, RBP4, RERGL, RGPD3, RNASET2, ROBO4, ROPN1B,
ROPN1L, RORA, RPA4, RSPH1, RTL5, RUNX1T1, RXFP1, SCARA3, SCIN, SERPINA10, SEZ6L, SGCG, SGSM1, SHE, SHKBP1, SIGLEC15, SIRT2, SLC22A16, SLC30A10, SLC35D3, SLC49A3, SLC51B, SLC5A9, SLC6A4, SLC6A7,
SLC7A14, SLFN11, SMIM41, SMIM43, SMPD1, SNX31, SPACA9, SPATA31E1, SPATA31H1, SPATC1, SPDEF, SPHK1, SPINK14, SPINK7, SQOR, SRD5A2, ST6GAL2, STAC3, STEAP4, STOML1, SVOP, TACR2, TBC1D22A, TENT5C, TEX12,
TLE6, TLR5, TMEM270, TMPRSS4, TMPRSS5, TNFRSF13B, TP53TG5, TP63, TPH1, TRAPPC2, TRAT1, TRMT61A, TRPC5OS, TSPAN16, TTC31, TTC36, TTPA, UAP1L1, UBXN10, UPK3A, VCX3A, VIT, VSIG1, WDR64, WDR93,
WNK3, XAF1, ZAN, ZAR1L, ZHX3, ZMYND10, ZNF512B, ZNF688, ZNF99
